Organism: Homo sapiens
Source: Harmonizome dataset Tahoe Therapeutics Tahoe 100M Perturbation Atlas
Set type: drug perturbation
Association: gene-drug perturbation associations by differential expression of gene following drug perturbation
Measurement: gene expression by RNA-seq

Increased expression (65):
- NDRG1 (N-myc downstream regulated 1)
- JMJD1C (jumonji domain containing 1C)
- ERRFI1 (ERBB receptor feedback inhibitor 1)
- GBE1 (1,4-alpha-glucan branching enzyme 1)
- WAC (WW domain containing adaptor with coiled-coil)
- PDE4D (phosphodiesterase 4D)
- HSP90AA1 (heat shock protein 90 alpha family class A member 1)
- LAMB3 (laminin subunit beta 3)
- KPNA4 (karyopherin subunit alpha 4)
- BRWD1 (bromodomain and WD repeat domain containing 1)
- FNDC3B (fibronectin type III domain containing 3B)
- TCF7L2 (transcription factor 7 like 2)
- EPS8 (EGFR pathway substrate 8, signaling adaptor)
- HILPDA (hypoxia inducible lipid droplet associated)
- CEMIP (cell migration inducing hyaluronidase 1)
- MAML2 (mastermind like transcriptional coactivator 2)
- MBNL1 (muscleblind like splicing regulator 1)
- RBPJ (recombination signal binding protein for immunoglobulin kappa J region)
- WASF2 (WASP family member 2)
- SPATA13 (spermatogenesis associated 13)
- GNPDA1 (glucosamine-6-phosphate deaminase 1)
- SNX9 (sorting nexin 9)
- RPS16 (ribosomal protein S16)
- FMNL2 (formin like 2)
- MAP4K4 (mitogen-activated protein kinase kinase kinase kinase 4)
- ZNF292 (zinc finger protein 292)
- ESYT2 (extended synaptotagmin 2)
- NALF1 (NALCN channel auxiliary factor 1)
- RBM25 (RNA binding motif protein 25)
- PPFIBP1 (PPFIB scaffold protein 1)
- HERC4 (HECT and RLD domain containing E3 ubiquitin protein ligase 4)
- CALU (calumenin)
- NKD1 (NKD inhibitor of Wnt signaling pathway 1)
- COPA (coat protein complex I subunit alpha)
- SPAG9 (sperm associated antigen 9)
- CDC42BPA (CDC42 binding protein kinase alpha)
- FAM13A (family with sequence similarity 13 member A)
- PGK1 (phosphoglycerate kinase 1)
- CARD16 (caspase recruitment domain family member 16)
- KHDRBS1 (KH RNA binding domain containing, signal transduction associated 1)
- ITGA6 (integrin subunit alpha 6)
- SERPINE2 (serpin family E member 2)
- ADAM9 (ADAM metallopeptidase domain 9)
- BIRC6 (baculoviral IAP repeat containing 6)
- COL6A3 (collagen type VI alpha 3 chain)
- TOP1 (DNA topoisomerase I)
- TPT1 (tumor protein, translationally-controlled 1)
- ANKRD12 (ankyrin repeat domain 12)
- CALM2 (calmodulin 2)
- NAMPT (nicotinamide phosphoribosyltransferase)
- STAG2 (STAG2 cohesin complex component)
- NAV2 (neuron navigator 2)
- MACF1 (microtubule actin crosslinking factor 1)
- CNOT2 (CCR4-NOT transcription complex subunit 2)
- PRRC2C (proline rich coiled-coil 2C)
- CANX (calnexin)
- LMO7 (LIM domain 7)
- MCL1 (MCL1 apoptosis regulator, BCL2 family member)
- ANKHD1 (ankyrin repeat and KH domain containing 1)
- SMURF1 (SMAD specific E3 ubiquitin protein ligase 1)
- SRRM2 (serine/arginine repetitive matrix 2)
- ROBO2 (roundabout guidance receptor 2)
- RPL26 (ribosomal protein L26)
- RPLP2 (ribosomal protein lateral stalk subunit P2)
- AGAP1 (ArfGAP with GTPase domain, ankyrin repeat and PH domain 1)

Decreased expression (48):
GAPDH FTL EGFR TRIO ITGB1 PLOD2 ELL2 TMSB10 MT2A EXT1 TPM4 PABPC1 CXCL8 MYO6 MYO1E RPS3 VIM LDHA GPRC5A KTN1 OGA HSPA5 EIF1 PTMA USP34
SBF2 CD44 RPS8 FN1 IGFBP3 PKM RPLP1 ASPH HSP90B1 PTK2 SLTM HNRNPA2B1 HSP90AB1 B2M GSK3B RPS6 GMDS EZR EFNA5 ARHGEF12 ERO1A ZBTB20 VCL

Set: Econazole_NCI-H596
Econazole perturbation in NCI-H596 cell line (Tahoe Therapeutics)
